Organism: Rattus norvegicus
Source: Enrichr library DrugMatrix
Set type: genes differentially expressed in rat or human cells and tissues after a compound
Resource: https://ntp.niehs.nih.gov/drugmatrix/

Up-regulated or higher (330):
Aadac, Aadat, Abcb6, Abcc3, Abhd14b, Acaa1b, Acaa2, Acadl, Acat1, Acly, Acox1, Acsl4, Afg3l2, Ahcy, Aifm1, Akap4, Akr1a1, Akr1d1, Akr7a3, Aldh3a2, Aldh6a1, Ankrd13c, Apoa1, Apoa5, Arf4,
Arf5, Arl8b, Asgr2, Atp5f1c, Atp5f1d, Atp5mc1, Atp5mc2, Atp5mc3, Atp5pb, Atp5po, Bckdhb, Bkgd, Bsg, C1qbp, C2, Calm3, Canx, Cbr4, Ccdc28a, Ccs, Cd14, Cd1d1, Cd99l2, Cdc50a, Cdh1,
Cebpa, Cela1, Cfl1, Chpt1, Churc1, Cidea, Cisd1, Cldn3, Clpx, Cltc, Clu, Cmbl, Cmc1, Cnn3, Col18a1, Commd6, Cox5a, Ctsc, Cxcl1, Cyb5a, Cyp2a2, Cyp2c6, Cyp3a18, Cyp3a23-3a1, Cyp51,
Ddc, Ddx27, Decr1, Degs1, Dhdds, Dio1, Dlat, Dnaja2, Dnpep, Dpyd, Dstn, Dusp7, Ebpl, Echdc2, Echs1, Ehhadh, Emc3, Enpp3, Ephx1, Ephx2, Ethe1, Fabp7, Fam162a, Fbxw5, Fkbp11,
Fkbp1a, Fos, Fth1, G3bp2, G6pc1, Gabarap, Gadd45a, Gc, Gchfr, Gclm, Gk, Glyatl2, Grpel1, Gsr, Gsta2, Gstm1, Gsta3, Gstp1, Gstt1, Gstt3, Haao, Hadh, Hadhb, Hao2, Havcr1, Hibadh,
Higd2a, Hmga2, Hpn, Hprt1, Hrg, HSD3B, Hspe1, Hypk, Ifrd1, Immt, Irak1, Isyna1, Itpa, Ivd, Ivns1abp, Junb, Kdelr2, Khk, Lage3, Lamp1, Lamtor2, Laptm4b, Ldha, Ldhal1, Ldhd,
LOC120101643, LOC302085, Lrp11, Lrpprc, Lyplal1, Mag, Mal2, Manf, Maob, Mbl1, Mcrip2, Memo1, Mfn2, Mif, Mpst, Mrpl16, Mrpl17, Mrpl53, Mrps30, Mrps5, Mrps7, Mxd4, Myadm, Ndufa5, Ndufb10,
Ndufb11, Nedd8, Nfe2l2, Nipsnap1, Nipsnap3a, Nme1, Nme2, Nnt, Nptxr, Nqo1, Nudt7, Orm1, P4hb, Pabir1, Palmd, Pbld1, Pcbp1, Pdcd2, Pdia3, Pemt, Perp, Pfdn1, Pfdn5, Pfkfb1, Pgam1,
Pgrmc1, Pitrm1, Plbd2, Plin3, Plpp5, Pmpca, Pnrc1, Pold4, Pon1, Ppa1, Ppm1a, Prdx1, Prdx2, Prdx4, Prelid1, Proc, Psma6, Psmb4, Psmb9, Psmd2, Psme1, Ptgr1, Pyroxd2, Rab11a, Rab5if,
Rack1, Rdh16, Reep6, Retsat, RGD1561181, RGD1564906, Rnasek, Rnf128, Rnf139, Rnf181, Rnf5, Rnls, Rpl10, Rpl10a, Rpl12, Rpl23, Rpl32, Rpl35a, Rpl39, Rpl6, Rps10, Rps11, Rps15, Rps17, Rps19,
Rps20, Rps6, Rps8, Rpsa, S100a16, Sdf2l1, Sec11a, Sec11c, Sec23b, Selenof, Selenoi, Serpina10, Serpina3n, Sert1, Shmt2, Slc10a1, Slc22a1, Slc22a18, Slc25a10, Slc27a2, Slc37a4, Slc39a4, Slc40a1, Slco1a1, Smad5,
Sod1, Sod2, Spcs3, Srsf11, Ssr2, Ssr3, Ssr4, Stn1, Stradb, Stt3b, Sub1, Suclg1, Tacr1, Tbca, Tcea3, Tent2, Tfrc, Tgoln2, Timm10, Timm13, Timm23, Tm9sf2, Tmed10, Tmed7, Tmem14c,
Tmem205, Tmem218, Tmem97, Tmt1a, Trap1, Trappc13, Trappc6a, Tsen34, Tspan12, Txn1, Uba2, Ube2b, Ubl3, Ugdh, Ugp2, UGT1A6, Ugt2b15, Uqcrc2, Vegfa, Vps29, Vtn, Washc3, Wdr18, Wfdc2, Xylb,
Yipf1, Zfp36, Zfp36l1, Zfyve21

Down-regulated or lower (270):
Insig2, Lmbrd1, Lman1, Klkb1, Isca2, Hal, Eif4e2, Dnajc3, Trappc1, Hacd2, Acox2, Sypl1, Sult1a1, Fabp1, Ndufs2, Ccdc126, RGD1309362, Il33, Cideb, Enpp1, Eif5b-ps1, Prph, Pkdcc, Sult2a1, Puf60,
Nop53, Pnp, Nrep, Cdip1, Cavin3, Eef1b2, Psmd13, Egfr, Ppp1r3c, Cfi, Psmc2, Ubl4a, Alb, Serpina3m, Cp, Nit2, Rida, Alcam, Snw1, Lcat, Mrps35, Igfbp3, Mtch2, Dpys, Clec4f,
Cd302, Zfhx4, Stac3, Dcxr, Tubb4b, Pkig, Csrp1, Azgp1, Adtrp, Eif4g2, Vdac3, Ddx1, Plaat3, Itgb1, Bud31, Cyp4f6, Ca3, Scp2, Slc25a30, Tsku, Fasn, Nr1h3, Baat, Fbp1, Ctdsp1,
Stard10, Serpina3c, Secisbp2l, Rarres2, Slc22a7, Nlgn2, Gars1, F5, Npc2, Sds, Selenop, Psmd4, Bach1, Dnase1l3, Marchf6, Gls2, Mrpl28, Ang, Anapc11, Rdh7, Rnase4, Mcee, Mpp1, Msmo1, Mvd,
Tpt1, Eci3, Mtarc1, Mrfap1, Pmvk, Tmem256, C1qb, Cpn1, Sparc, Htra1, Crot, Abcc6, Apcs, Pck1, RGD1565157, Uso1, Ctsl, Ccdc47, Hacl1, Babam2, Rnps1, Serpind1, Phlda3, Esd, Gpat4,
Cisd3, Adh1c, Upb1, Ostf1, Nit1, Nme3, Kynu, Cul3, Hsd17b6, Apoc1, Depp1, Plpp3, Mpnd, Eif5, Fetub, Tmbim6, Acadm, Gbe1, Psma5, Fgb, Dgat2, Pdia5, Aspg, Pacc1, Ces1c,
Sult1e1, Fcna, Tst, C1qc, Psmc1, Cyp2e1, Glul, Adipor2, Ttn, Sdc2, Hp, Spp2, Srd5a1, Itih3, RT1-Da, Sdhb, Etfb, Retreg1, Hspa8, Glod5, Bola1, Mgst1, Popdc2, Hspa5, Aif1,
Acy1, Msrb1, Mst1, Use1, Itih4, Mat1a, Raly, Oaf, Cops4, Sar1b, Rbp1, Pecr, Ube2l6, Amacr, Tars1, Jagn1, Ndufaf8, Kctd6, Tsc22d1, C18h18orf32, Pkp2, Cpb2, Pgap6, Mtarc2, Alad,
Ntmt1, Xpo7, Agpat2, Copz1, Gnmt, Psmb10, Lipc, Dynlt3, Dek, Pah, Cdo1, Prodh2, Urah, Ctss, Nr0b2, Txndc15, St3gal6, Urod, Alas2, Serping1, Slc34a2, Ebp, Rnaset2, Rps3a, Akr1c14,
Psmb7, Cth, Comt, Plaa, F10, C1qa, Plg, Avpr1a, Sc5d, Abcb11, Sat2, Ccdc80, Phb2, Nudt4, Swi5, Mrpl18, Cyp1a2, Smpd1, Prodh1, Ei24, Reln, Hmgn1, Map2k5, Pxmp2, C3,
Dusp3, Jtb, Cyp2c11, Ccl6, Cxcl12, C9, Cyp7a1, Papss2, Asgr1, Gckr, Kat2b, Cyp2c22, C4bpb, H1f0, Nsdhl, Tyrobp, Apoe, Selenbp1, Adhfe1, Acss2

Gene set: Artemisinin-2000 mg/kg in CMC-Rat-Liver-3d
